NICKEL CHLORIDE 24385 rat GSE31503 sample 3278
Rattus norvegicus, Enrichr library Drug Perturbations from GEO

Study: GSE31503
Set type: genes differentially expressed after treatment with a drug or compound
Resource: http://www.ncbi.nlm.nih.gov/geo/

Up-regulated or higher (258):
A2m, Abcc1, Abcc3, Abcc4, Abcc8, Acox3, Acvr2b, Adamtsl5, Adm, Agrn, Ahnak, Ak4, Akr1b15, Aldh3a1, Amotl2, Ampd3, Anxa2, Anxa8, Aox1, Apln, Apoa1, Arhgap22, Arl5a, Arl6ip1, Atf3,
Bach1, Bbs12, Bcl2l11, Bhlhe41, Bnip3, Bnip3l, Btbd3, C3, Ca6, Ccn1, Ccn2, Ccn5, Cd59b, Cdyl2, Ces1c, Chd6, Chpf2, Cited1, Clcf1, Clcn5, Crip2, Cryl1, Ctse, Cutc, Dbn1,
Dcbld2, Disp2, Dnaja4, Dnm1l, Dram1, Dstyk, Dusp1, Dusp8, Efemp1, Egln3, Emp1, Entpd5, Epha2, Erbb2, Ercc6, Ero1a, F3, Fads3, Fbxo30, Fbxo32, Fez1, Fgf11, Fgfr3, Foxj1, Foxq1,
Frs2, Frs3, Fstl3, Fzd8, G2e3, Gadd45b, Gbe1, Gclc, Gclm, Gda, Gde1, Gjb5, Gli2, Gpr146, Grhl1, Gsr, Gsta3, Gsta5, Hacd1, Hap1, Hebp1, Higd1a, Hmox1, Hspa1a, Hspb8,
Huwe1, Ier5l, Isoc1, Jag1, Jmjd6, Jun, Kcns3, Kctd15, Kdm3a, Klf5, Lcn2, Lcp1, Lgals3, Angptl8, LOC100362109, LOC100362543, LOC100363969, Zfp51, LOC100911961, Tsc22d1, Fcgr2al1, Rhou, LOC680097, C10h17orf67, Loxl2,
Lsmem2, Lysmd2, Lyst, Maff, Mafg, Mafk, Matcap1, Me1, Med15, Mex3b, Mgarp, Mllt11, Mmp15, Mt1a, Mt2, Mthfd2l, Mturn, Myadm, Myo9a, Nabp1, Nampt, Nap1l3, Nat8b, Ndrg1, Ndrg2,
Nkrf, Nqo1, Osgin1, Otud4, P2ry2, P4ha1, Pcsk6, Pde12, Pdk1, Pdxp, Pgd, Pgk1, Pgm1, Piezo1, Pinlyp, Pip4k2b, Pir, Plat, Plekho1, Plod1, Ppp1r3c, Prag1, Prdm4, Prf1, Prkar2b,
Ptbp2, Ptgr1, Ptpn3, Ptrh1, Purg, Pvr, Pygl, Rab11fip3, Rab40b, Ramp3, Rcan1, Zswim9, Cracdl, Jkampl, Rhob, Rhoq, Rig1, Riok3, Rnd1, Rnf113a1, Rnf122, Rnf128, Rnf19a, Rnf24, Rnf31,
Rras2, Sacs, Sall1, Samd4a, Sdc1, Selenbp1, Sema3b, Serpine1, Sgms2, Shpk, Simc1, Slc17a3, Slc22a4, Slc2a1, Slc30a1, Slc40a1, Slc48a1, Slc4a3, Slc7a11, Snrk, Socs2, Sphk1, Stbd1, Sufu, Tacc2,
Tgfa, Tgfbr1, Thnsl1, Timp2, Tmem106a, Tnfrsf12a, Tnfrsf1b, Tnrc6a, Tpd52, Trim2, Tubb2a, Txnrd1, Ube2d1, Ube2o, Ugt2b7, Uhmk1, Usp28, Usp31, Vwa1, Wsb1, Zbtb33, Zfand2a, Zfat, Zbtb35, Zfp347,
Zfp703, Zfp709l1, Zfp775, Zfp418, Zswim6, Zxdc, Zyg11b, Zyx

Down-regulated or lower (342):
Abi2, Acadm, Ackr4, Acsm1, Adhfe1, Adra1a, Adrb3, Afp, Agl, Akr1d1, Alad, Aldh1a7, Aldh1b1, Aldh4a1, Aldob, Amacr, Ankrd44, Anks4b, Aph1a, Apoc2, Arhgap11a, Arhgef16, Arpin, Asf1b, Asl,
Aspa, Aspm, Atf5, Aurkb, Azgp1, B4galnt1, Baat, Bst1, Bub1, Bub1b, Grcc10, C1s, C5, C8b, C9, Calml4, Casp4, Ccl4, Ccna2, Ccnb1, Ccnh, Cdca2, Cdca3, Cdh17, Cdh2,
Cdhr5, Cdk1, Cdk2ap2, Cdkn3, Cenpi, Cenpk, Cenpn, Cenpq, Cenpw, Cfap36, Cfi, Chac1, Chtf8, Cideb, Ckap2, Cks2, Cldn7, Cnnm2, Col3a1, Col8a1, Comtd1, Cryba4, Csf2ra, Cth, Cyp27a1,
Cyp2c6, Cyp2c7, Cyp2e1, Cyp2t1, Cyp39a1, Cyp4a1, Cyp7a1, Cysltr1, Dab2, Dbi, Dbp, Dctpp1, Ddc, Ddx11, Dek, Depdc1, Dlgap5, Dnajc4, Dnajc9, Dpp7, Dscc1, E2f8, Ect2, Ehf, Elovl6,
Eml2, Etfb, Extl1, F2rl1, Fabp1, Fabp2, Fam111a, Fancb, Fancc, Fancd2, Fancl, Fbp1, Fetub, Fgg, Fignl1, Fmnl3, Fmo1, Foxm1, G6pc1, Gabrg3, Gas2, Gc, Gdf15, Gjb1, Glul,
Gpnmb, Grb14, Gstt3, Gstz1, Gtf3c6, Gusb, Gys2, H2AFX, H2az1, Hist3h2ba, Hao1, Haus4, Haus5, Hdc, Hirip3, Hjurp, Hmgcs1, Hmgcs2, Hmgn2, Hmgn5b, Hmmr, Hsd3b2, Hspb6, Htr3a, Hypk,
Ifi27l2a, Ifi44l, Ifitm3, Igfbpl1, Il17re, Il18, Il9r, Ino80b, Iqgap3, Irag1, Itih2, Itih4, Jmjd8, Kif15, Kif18a, Kif20b, Kif22, Kif23, Kif2c, Kifc1, Knl1, Knstrn, Lama2, Laptm4a, Lect2,
Lef1, Lgals2, Lgals4, Cfhr2l1, LOC100361136, LOC100361208, LOC100365089, LOC100365566, LOC100912383, Pgcka1, LOC686380, LOC690768, Lrp5, Lrrc75a, Lyz2, Mansc1, Map2k6, Marf1, Mat1a, Max, Mbl2, Mcm10, Mcm5, Mcm8, Mdc1,
Mesp1, Metrn, Mia3, Mis18a, Mki67, Mmp19, Mnd1, Mppe1, Msh3, Mthfd2, Mttp, Ncapd2, Ncaph, Ndc80, Neu2, Niban1, Nkd1, Nme3, Notch1, Npl, Nqo2, Nr0b2, Nuf2, Nusap1, Ociad1,
Pah, Parp2, Pax6, Pbk, Pbx3, Pclaf, Pctp, Pglyrp1, Phf11, Phf19, Phlda2, Phyh, Pias3, Pidd1, Pigr, Pik3ap1, Pik3c2g, Pkm, Plk1, Plk4, Poc1b, Pole2, Ppfibp2, Ppm1n, Prc1,
Prss21, Psat1, Psmb8, Psme2, Psph, Pttg1, Pxmp2, Racgap1, Rad51, Rad51ap1, Rbl1, Recql4, Rfc3, Rfc4, Rfc5, C5h1orf210, RGD1306474, RGD1559600, Sult1c2al1, Chchd4l1, Rgn, Rps6ka3, Rrm1, Rrm2, Scly,
Sctr, Septin1, Serpina3n, Serpina6, Serpind1, Serping1, Sgca, Sgk1, Ska1, Ska3, Slc10a3, Slc1a5, Slc22a15, Slc22a3, Slc23a1, Slc2a2, Slc39a4, Slc50a1, Slc7a7, Slc8a3, SLCO1A2, Slfn9, Smc2, Smlr1, Spag5,
Spata33, Spc25, Spdl1, Spink4, Spsb2, Stard10, Stim2, Sult1b1, Sult1c2, Sult2a6, Sumo3, Swi5, Tap2, Tbc1d31, Tbx19, Tcam1, Tcf19, Timeless, Tk1, Tm4sf20, Tm4sf4, Tm6sf2, Tmem130, Tmem140, Tmem176a,
Tmem176b, Top2a, Traip, Ttk, Ttr, Tubgcp2, Ube2c, Ube2t, Ugt2b34, Uhrf1, Slc22a28, Vbp1, Wdr19, Xkr5, Xpnpep2, Zfp367, Zfp853
